Gene list: VN1R5 knockdown 96h HCC515
Species: Homo sapiens
Database: Enrichr library L1000 Kinase and GPCR Perturbations
Set type: genes differentially expressed after knockdown, knockout, mutation or overexpression of the named gene
Resource: https://clue.io/

Up-regulated or higher (300):
ABCA2, ABCB9, ABCC10, ACOX2, ACOX3, ACTA2, ACTB, ACTL7A, AGPAT4, AKIP1, ALDH1L1, APOL2, ARHGAP35, ARL15, ASIC3, ATOX1, ATP11A, ATP6V0B, AVIL, BAG4, BAG6, BFSP2, BPNT1, BUB1, C11ORF48,
C2CD2L, CACNA1H, CAPN5, CBX4, CBX8, CCT8L2, CD19, CDCA4, CDH15, CEBPA, CEP290, CFAP74, CFL1, CHAF1B, CHD3, CHPF2, CLEC16A, CNTNAP3B, COL4A4, COLQ, COQ6, CPT2, CRLF2, CRTAM, CT62,
CYRIB, DCAF10, DCAF17, DDX28, DDX52, DENND2A, DGKQ, DHFR, DIS3, DKFZP547G183, DNAH7, DNASE2B, DNPEP, DOCK5, DUSP21, DVL3, ECSIT, EEA1, EFNA4, EIF4E2, EPCIP, EVL, EXOSC9, FAAH, FADS1,
FAM106A, FAM135A, FAM193A, FBXO4, FHIT, FLJ11292, FLJ21369, FOXB1, GAPDH, GGA1, GHRHR, GKN1, GLP2R, GNL2, GP5, GPR37L1, GPR4, GPX7, GRIK3, GRK2, H6PD, HESX1, HMGCL, HOXA10, HPX,
HSPA14, HTR1A, IFNA16, IFT122, IFT38, IL12RB1, IMP4, INHA, IQCH, ITCH, ITIH3, JAM2, KATNIP, KCND1, KCNE1, KCNJ9, KCNK13, KCNK15, KERA, KHK, KIAA0753, KIF17, KIF24, KISS1, KLF12,
KLHL22, KPNA6, LAS1L, LBP, LILRB5, LIME1, LINC01711, LOC100130354, LOC100505960, LOC100508797, LOC400084, LOC441204, LOC647070, LPAR4, LPCAT1, LRIT1, LRRC36, LSS, LUZP1, LUZP4, LYRM9, MACF1, MAD1L1, MAGEL2, MARS1,
MCF2L2, MCM6, METTL2B, MFSD11, MGC2752, MGC4859, MICALL1, MPHOSPH9, NCKIPSD, NDUFAF5, NDUFB2, NF2, NFRKB, NMRK2, NOP14-AS1, NOTCH2NLA, NR1H3, NSA2, NUDT7, OR10H2, OR2B6, OR2W1, OR7A17, OR7E156P, OR7E24,
OXR1, PAK2, PAPPA2, PAQR4, PCK2, PDCD1LG2, PDCD5, PDK3, PDK4, PGP, PGPEP1, PHF20L1, PIP5K1A, PLBD1, PLEKHF2, PLSCR2, PNKP, POLR2A, POLR2C, POLR3C, POTEKP, PPEF2, PPID, PPY2P, PRDM8,
PRKACG, PRX, PSMD9, PTH1R, PTK2B, PUS3, QTMAN, RAD52, RAD54L2, RBM19, RBM26, RBM48, RBPJ, RCVRN, RDH8, REN, RMND5B, RNF40, ROR2, RPL23AP32, RPL32, RPS16, RPSA, RRP9, SAXO6,
SBNO2, SCARB1, SCGB1A1, SCIN, SCN11A, SCN7A, SEMA5A, SF3B5, SFRP4, SFRP5, SGCB, SH2D4A, SHFL, SIM2, SIX2, SLC24A1, SLC25A1, SLC29A2, SLC35F6, SMARCC2, SMPD2, SMYD5, SNRNP25, SPACA1, SPAG11A,
SPATA31F2P, SPATA6, SPDL1, SPOUT1, SPPL2B, SPTBN1, SPTLC3, SRGAP2, SRY, ST7, ST8SIA4, SYDE1, SYNGR4, TAB1, TACC1, TACR2, TBC1D1, TCL6, TCP11L1, TFB1M, TFPT, TGM2, TKFC, TLN1, TMEM209,
TMEM212, TNFRSF9, TRANK1, TRPM1, TUBG2, TUBGCP5, TYK2, UBE2O, USP13, USP19, VEGFB, VHL, VTN, WWC2, XRCC4, XYLB, ZBTB20, ZKSCAN5, ZNF460, ZNF695, ZNF749, ZNF768, ZPR1P1, ZSCAN12, ZYX

Down-regulated or lower (300):
TNR, SLC5A2, PNLIPRP1, ALPG, LILRP2, STAU2, SLC6A7, PCDHB6, AVL9, CHAT, PRKCI, ARL2, MAP2K4, WSB2, GPR50, TMX4, TRPC7, FNTB, MAPK14, NGDN, P2RX6, DNASE1L2, ANKRD34C, PPP2R2B, LSM5,
SLC18A1, CDSN, DNAJC8, ATG7, PREX2, ULBP1, ABHD5, PLA2G2F, RGS4, MCUB, NME1, PRPH2, TBX4, IL13, PFDN1, MILR1, LGALS13, CCDC7, KIF25, KLKB1, KRTAP9-9, TEX13A, H2AJ, KCND3, CHMP7,
LOC730227, KLHL11, ADM2, GLMN, RPL6, SAYSD1, DNAJC16, DNAH2, NUP88, TRMT1, CPNE7, GAS8-AS1, SOX3, SPIN2A, GNAT2, ITGA5, KCNB2, GMNN, SNED1, TBX6, PLN, CMKLR2, PRKD2, GNA15, TSPO2,
INSL5, SNAPC3, RABGAP1, C22orf46P, TEDAR, ADAP2, MCM5, POU3F4, KRTAP4-7, AHDC1, GALNT8, HMOX2, LINC01565, PSG9, NUP93, DNAJA1, SMPD3, ZNF154, BTNL3, HYAL4, TMC7, CYP39A1, ASS1, URGCP, DUSP26,
ARK2N, CD248, TARDBP, OCRL, SLC19A4P, ENTREP2, CALCR, ASF1A, LOC79999, SLC14A2, TRIM10, CCKAR, GPR161, WDR55, HSD17B10, WNT10B, CNTNAP2, TTC13, ANKRD12, HEATR6, MCHR1, KEL, APTX, HLCS, LY6G6C,
RPS28, THAP11, WNT6, LMAN1L, ID2B, LOC646934, SCAND2P, GMEB1, CCDC177, PRSS53, TRIM14, CDK13, ATP10B, INHBA, TSSK1B, GLRA2, EMC1, HOXB3, MYL3, KCNK7, AMOT, GSN-AS1, PLEKHM1, TM9SF1, CACNA2D3,
SCNN1D, LOC157562, ABCC9, ACVR2A, SEMA4A, S100P, SCML2, CPLANE2, ZNF22, EPHA1, ZNF280B, HNF4G, AQP6, NLGN1, BBLN, CCDC82, GLP1R, CALML3, GNL3LP1, CSF3, WNT8B, ENSA, NMU, ATG10, SNX1,
H2AC6, CALB2, VKORC1, SNX29, ATP5IF1, PODNL1, CBLN1, MCPH1, KIAA0485, TUB, CAVIN2, RPL18, TNFSF18, PAAF1, SLC22A14, WDR7, MASP1, DGCR11, EYA3, PRKAA2, YIPF6, ZNF432, IDH1, ALS2CL, CIAPIN1,
PPIB, BICD2, ARHGEF5, METTL3, TAS2R7, GSTCD, KCNH6, CEACAM21, NOL9, HOXC8, TPRA1, RO60, EPHA5, MAN2A2, ERICH1, RND2, TUT7, ERG, SCRN3, FOXP3, ALOXE3, MED13, EVPL, KLK13, COQ7,
S100A5, HTR4, SMPD1, TCF7L2, HOMER3, POU2F3, PSMD7, ZDHHC13, TAF2, UBE3B, GET3, CGA, KPNA1, COG7, ARMH3, LINC01558, KRT35, RHBDL1, BEND5, OSBPL10, NUP153, ADGB, OTUB2, MTNR1A, ST8SIA3,
MBP, ACRV1, RND3, IL2RB, BTBD7, USP21, TSEN2, GUCY1B2, GPR75, KRT32, PLCB2, SRSF5, SLC35B1, FEV, ENDOU, ZBED5, GJA9, LHX6, PTPRO, ABCG4, MTOR, ZNF638, DOP1A, OCA2, TNPO2,
LMTK2, PDGFRB, PSMA2, LOC100130741, CD44, SLC16A10, MAPRE2, IL5RA, CCDC134, KAZN, CRKL, ASF1B, LRP1B, TIA1, SNCA, SPEN, MIA2, PTH2R, AMELY, BAZ1A, IL36G, H2AP, PDLIM4, KCNAB1, H2BC3
